# AB-41-VZ28_0.01uM

Organism: Homo sapiens
Source: Harmonizome dataset NIBR DRUG-seq U2OS MoA Box Gene Expression Profiles
Set type: drug perturbation
Association: gene-drug perturbation associations by differential expression of gene following drug perturbation
Measurement: gene expression by RNA-seq

Dose=0.01uM, Neostigmine, Acetylcholinesterase Inhibitors targeting ACHE (Novartis, 4456)

Increased expression (47):
- COX4I1 (cytochrome c oxidase subunit 4I1)
- TMEM258 (transmembrane protein 258)
- FAU (FAU ubiquitin like and ribosomal protein S30 fusion)
- MYL12B (myosin light chain 12B)
- ANXA2 (annexin A2)
- RHOG (ras homolog family member G)
- SSR4 (signal sequence receptor subunit 4)
- NDUFB11 (NADH:ubiquinone oxidoreductase subunit B11)
- NDUFB6 (NADH:ubiquinone oxidoreductase subunit B6)
- RPS15A (ribosomal protein S15a)
- UQCR10 (ubiquinol-cytochrome c reductase, complex III subunit X)
- PHPT1 (phosphohistidine phosphatase 1)
- CD63 (CD63 molecule)
- NDUFA11 (NADH:ubiquinone oxidoreductase subunit A11)
- FAHD2B (fumarylacetoacetate hydrolase domain containing 2B)
- RPS13 (ribosomal protein S13)
- LGALS1 (galectin 1)
- GGT1 (gamma-glutamyltransferase 1)
- UBA52 (ubiquitin A-52 residue ribosomal protein fusion product 1)
- RPL35 (ribosomal protein L35)
- ATP5F1A (ATP synthase F1 subunit alpha)
- RPL19 (ribosomal protein L19)
- DDTL (D-dopachrome tautomerase like)
- C12orf57 (chromosome 12 open reading frame 57)
- NDUFB9 (NADH:ubiquinone oxidoreductase subunit B9)
- COX5B (cytochrome c oxidase subunit 5B)
- RPS19 (ribosomal protein S19)
- UFD1 (ubiquitin recognition factor in ER associated degradation 1)
- PSMB3 (proteasome 20S subunit beta 3)
- PTTG1 (PTTG1 regulator of sister chromatid separation, securin)
- NDUFC2 (NADH:ubiquinone oxidoreductase subunit C2)
- MRPL51 (mitochondrial ribosomal protein L51)
- TUBA1B (tubulin alpha 1b)
- RPLP2 (ribosomal protein lateral stalk subunit P2)
- PSMB1 (proteasome 20S subunit beta 1)
- S100A11 (S100 calcium binding protein A11)
- ATP5MF (ATP synthase membrane subunit f)
- NAA38 (N-alpha-acetyltransferase 38, NatC auxiliary subunit)
- S100A9 (S100 calcium binding protein A9)
- RBX1 (ring-box 1)
- RPS10 (ribosomal protein S10)
- RPS9 (ribosomal protein S9)
- LDHB (lactate dehydrogenase B)
- RPL10A (ribosomal protein L10a)
- ATP5PO (ATP synthase peripheral stalk subunit OSCP)
- DYNLL1 (dynein light chain LC8-type 1)
- CHURC1-FNTB (CHURC1-FNTB readthrough)

Decreased expression (9):
- SNRNP200 (small nuclear ribonucleoprotein U5 subunit 200)
- TLN1 (talin 1)
- ARF1 (ARF GTPase 1)
- PKM (pyruvate kinase M1/2)
- VPS72 (vacuolar protein sorting 72 homolog)
- SERPINE1 (serpin family E member 1)
- TK1 (thymidine kinase 1)
- EEF1A2 (eukaryotic translation elongation factor 1 alpha 2)
- HNRNPA2B1 (heterogeneous nuclear ribonucleoprotein A2/B1)

Link: https://pubchem.ncbi.nlm.nih.gov/compound/4456
